Organism: Homo sapiens
Source: Enrichr library LINCS L1000 Chem Pert
Set type: genes differentially expressed after treatment with a drug or compound
Resource: https://clue.io/

Up-regulated or higher (47):
- AAGAB (alpha and gamma adaptin binding protein)
- ADA (adenosine deaminase)
- ADD3 (adducin 3)
- ANXA11 (annexin A11)
- AP1S1 (adaptor related protein complex 1 subunit sigma 1)
- AP2S1 (adaptor related protein complex 2 subunit sigma 1)
- APMAP (adipocyte plasma membrane associated protein)
- APOBEC3A (apolipoprotein B mRNA editing enzyme catalytic subunit 3A)
- ARSD (arylsulfatase D)
- ASPN (asporin)
- ATP5F1D (ATP synthase F1 subunit delta)
- AVEN (apoptosis and caspase activation inhibitor)
- BICD2 (BICD cargo adaptor 2)
- CDV3 (CDV3 homolog)
- CEP85 (centrosomal protein 85)
- COPS7B (COP9 signalosome subunit 7B)
- COPS8 (COP9 signalosome subunit 8)
- CORO1A (coronin 1A)
- DICER1 (dicer 1, ribonuclease III)
- DUSP11 (dual specificity phosphatase 11)
- DUSP3 (dual specificity phosphatase 3)
- FN1 (fibronectin 1)
- GOSR2 (golgi SNAP receptor complex member 2)
- GRWD1 (glutamate rich WD repeat containing 1)
- HSP90B1 (heat shock protein 90 beta family member 1)
- INPP5B (inositol polyphosphate-5-phosphatase B)
- JPT2 (Jupiter microtubule associated homolog 2)
- LAMB4 (laminin subunit beta 4)
- LAP3 (leucine aminopeptidase 3)
- LHFPL6 (LHFPL tetraspan subfamily member 6)
- LMX1B (LIM homeobox transcription factor 1 beta)
- MAP2K2 (mitogen-activated protein kinase kinase 2)
- MARS1 (methionyl-tRNA synthetase 1)
- MTCL2 (microtubule crosslinking factor 2)
- NCR3 (natural cytotoxicity triggering receptor 3)
- ORC1 (origin recognition complex subunit 1)
- PDK3 (pyruvate dehydrogenase kinase 3)
- PSMB10 (proteasome 20S subunit beta 10)
- PTK2B (protein tyrosine kinase 2 beta)
- RAB11A (RAB11A, member RAS oncogene family)
- RREB1 (ras responsive element binding protein 1)
- RSU1 (Ras suppressor protein 1)
- TADA3 (transcriptional adaptor 3)
- TCERG1 (transcription elongation regulator 1)
- TMEM109 (transmembrane protein 109)
- WFDC8 (WAP four-disulfide core domain 8)
- ZNF586 (zinc finger protein 586)

Down-regulated or lower (60):
- RADX (RPA1 related single stranded DNA binding protein, X-linked)
- CD44 (CD44 molecule (IN blood group))
- ZYX (zyxin)
- H2BC8 (H2B clustered histone 8)
- ZPBP (zona pellucida binding protein)
- DHTKD1 (dehydrogenase E1 and transketolase domain containing 1)
- ZSCAN12 (zinc finger and SCAN domain containing 12)
- CRIPT (CXXC repeat containing interactor of PDZ3 domain)
- INF2 (inverted formin 2)
- CALD1 (caldesmon 1)
- CDK16 (cyclin dependent kinase 16)
- DECR2 (2,4-dienoyl-CoA reductase 2)
- CGREF1 (cell growth regulator with EF-hand domain 1)
- CASP10 (caspase 10)
- ARID4B (AT-rich interaction domain 4B)
- OGDH (oxoglutarate dehydrogenase)
- ZNRF4 (zinc and ring finger 4)
- ZRSR2 (zinc finger CCCH-type, RNA binding motif and serine/arginine rich 2)
- LYRM1 (LYR motif containing 1)
- ZNF84 (zinc finger protein 84)
- ANAPC5 (anaphase promoting complex subunit 5)
- ZBTB3 (zinc finger and BTB domain containing 3)
- ZNF839 (zinc finger protein 839)
- POLR1HASP (POLR1H antisense, pseudogene)
- CSTF2T (cleavage stimulation factor subunit 2 tau variant)
- DENR (density regulated re-initiation and release factor)
- ZNHIT1 (zinc finger HIT-type containing 1)
- ZP2 (zona pellucida glycoprotein 2)
- ATP2B1 (ATPase plasma membrane Ca2+ transporting 1)
- ASF1A (anti-silencing function 1A histone chaperone)
- ADK (adenosine kinase)
- ARHGAP32 (Rho GTPase activating protein 32)
- MVB12B (multivesicular body subunit 12B)
- CHRNG (cholinergic receptor nicotinic gamma subunit)
- ALDH1A2 (aldehyde dehydrogenase 1 family member A2)
- SUGCT (succinyl-CoA:glutarate-CoA transferase)
- C5 (complement C5)
- CBX4 (chromobox 4)
- EAF2 (ELL associated factor 2)
- ERVMER34-1 (endogenous retrovirus group MER34 member 1, envelope)
- BRD4 (bromodomain containing 4)
- NPBWR2 (neuropeptides B and W receptor 2)
- ZSCAN16 (zinc finger and SCAN domain containing 16)
- AP3S2 (adaptor related protein complex 3 subunit sigma 2)
- GFPT1 (glutamine--fructose-6-phosphate transaminase 1)
- ASMT (acetylserotonin O-methyltransferase)
- DLGAP1 (DLG associated protein 1)
- PTPRK (protein tyrosine phosphatase receptor type K)
- ZZEF1 (zinc finger ZZ-type and EF-hand domain containing 1)
- ARHGAP19 (Rho GTPase activating protein 19)
- HCK (HCK proto-oncogene, Src family tyrosine kinase)
- NCAPD3 (non-SMC condensin II complex subunit D3)
- AREG (amphiregulin)
- CNOT6 (CCR4-NOT transcription complex subunit 6)
- ADH5 (alcohol dehydrogenase 5 (class III), chi polypeptide)
- CHIC2 (cysteine rich hydrophobic domain 2)
- ZNF93 (zinc finger protein 93)
- CTTN (cortactin)
- ERLIN1 (ER lipid raft associated 1)
- ADGRE5 (adhesion G protein-coupled receptor E5)

Set: CPC006 NCIH596 6H-chaetocin-0.08
